# CPC012 VCAP 6H-ossk 647368-10.0

Organism: Homo sapiens
Source: Enrichr library LINCS L1000 Chem Pert
Set type: genes differentially expressed after treatment with a drug or compound
Resource: https://clue.io/

Up-regulated or higher (25):
- AGK (acylglycerol kinase)
- ALDH3A2 (aldehyde dehydrogenase 3 family member A2)
- ALDOB (aldolase, fructose-bisphosphate B)
- ANKRD12 (ankyrin repeat domain 12)
- AP2S1 (adaptor related protein complex 2 subunit sigma 1)
- ATAD2 (ATPase family AAA domain containing 2)
- ATP2C1 (ATPase secretory pathway Ca2+ transporting 1)
- CASKIN2 (CASK interacting protein 2)
- CD81 (CD81 molecule)
- CDHR1 (cadherin related family member 1)
- CLN3 (CLN3 lysosomal/endosomal transmembrane protein, battenin)
- CRY2 (cryptochrome circadian regulator 2)
- DNAJC4 (DnaJ heat shock protein family (Hsp40) member C4)
- EDEM3 (ER degradation enhancing alpha-mannosidase like protein 3)
- EML3 (EMAP like 3)
- EP300 (EP300 lysine acetyltransferase)
- ERGIC3 (ERGIC and golgi 3)
- HSPH1 (heat shock protein family H (Hsp110) member 1)
- ITGB2 (integrin subunit beta 2)
- KLHL21 (kelch like family member 21)
- MELK (maternal embryonic leucine zipper kinase)
- POLD4 (DNA polymerase delta 4, accessory subunit)
- PTK2B (protein tyrosine kinase 2 beta)
- RAB3GAP1 (RAB3 GTPase activating protein catalytic subunit 1)
- SYNGR3 (synaptogyrin 3)

Down-regulated or lower (18):
ABCA6 ADCYAP1R1 ANGPT2 ARHGAP28 ATXN2L BAHCC1 CLN8 CTRB2 FBXO11 HSPG2 MTCL1 NTRK2 ZNF839 ZP2 ZPBP ZRSR2 ZSCAN12 ZYX
